# BRD-K59317601_INK-128_HA1E_24_h_1.11_um

Organism: Homo sapiens
Source: Harmonizome dataset LINCS L1000 CMAP Signatures of Differentially Expressed Genes for Small Molecules
Set type: small molecule perturbation
Association: gene-small molecule associations by differential expression of gene following small molecule perturbation
Measurement: gene expression by L1000 assay

Increased expression (48):
- 1060P11.3
- ABCA1 (ATP binding cassette subfamily A member 1)
- ADGRG2 (adhesion G protein-coupled receptor G2)
- ADGRG6 (adhesion G protein-coupled receptor G6)
- AKR1C1 (aldo-keto reductase family 1 member C1)
- AKR1C2 (aldo-keto reductase family 1 member C2)
- ALDH1A2 (aldehyde dehydrogenase 1 family member A2)
- AMDHD2 (amidohydrolase domain containing 2)
- ANKRD36B (ankyrin repeat domain 36B)
- C2CD5 (C2 calcium dependent domain containing 5)
- CDKN1A (cyclin dependent kinase inhibitor 1A)
- CHAC1 (ChaC glutathione specific gamma-glutamylcyclotransferase 1)
- CHL1 (cell adhesion molecule L1 like)
- CREB1 (cAMP responsive element binding protein 1)
- CYP1B1 (cytochrome P450 family 1 subfamily B member 1)
- CYTH1 (cytohesin 1)
- DDIT3 (DNA damage inducible transcript 3)
- FBLN1 (fibulin 1)
- FCGBP (Fc gamma binding protein)
- GAB2 (GRB2 associated binding protein 2)
- GDF15 (growth differentiation factor 15)
- GULP1 (GULP PTB domain containing engulfment adaptor 1)
- GUSB (glucuronidase beta)
- IRS2 (insulin receptor substrate 2)
- ITGA6 (integrin subunit alpha 6)
- LETMD1 (LETM1 domain containing 1)
- MARCHF6 (membrane associated ring-CH-type finger 6)
- N4BP2L2 (NEDD4 binding protein 2 like 2)
- NAMPT (nicotinamide phosphoribosyltransferase)
- PEG10 (paternally expressed 10)
- PHIP (PHIP subunit of CUL4-Ring ligase complex)
- PLEKHA5 (pleckstrin homology domain containing A5)
- PLPP2 (phospholipid phosphatase 2)
- REV3L (REV3 like, DNA directed polymerase zeta catalytic subunit)
- RPS6KA1 (ribosomal protein S6 kinase A1)
- RPS6KA5 (ribosomal protein S6 kinase A5)
- SEMA5A (semaphorin 5A)
- SPG11 (SPG11 vesicle trafficking associated, spatacsin)
- SPRED2 (sprouty related EVH1 domain containing 2)
- SPRY2 (sprouty RTK signaling antagonist 2)
- SQSTM1 (sequestosome 1)
- SYNE2 (spectrin repeat containing nuclear envelope protein 2)
- TSPAN1 (tetraspanin 1)
- VAT1 (vesicle amine transport 1)
- WDTC1 (WD and tetratricopeptide repeats 1)
- YME1L1 (YME1 like 1 ATPase)
- ZNF586 (zinc finger protein 586)
- ZNF91 (zinc finger protein 91)

Decreased expression (106):
ACTR2 ADGRL2 AGA AK4 AQP3 ARF4 ASS1 BNIP3 CA2 CCDC92 CCL4 CD58 CKAP4 COMP CPE CTSZ CXCL10 CXCL9 CYP51A1 DHCR24 DLK1 DSC2 DSP DYNLT3 EMP3
ENO1 EPHA3 FABP5 FKBP11 FKBP14 GBP1 GGH GLIPR1 GTF2A2 HMGB1 HMGCS1 HSPB8 IGFBP3 IGFBP5 IGHM IGKC IGKV1-5 IGL JCHAIN JMJD6 KDELR2 KRT14 LDLR LRRC59 MAPKAPK5
MARCKS ME1 MFAP5 MICAL2 MLLT11 MRPL19 MSMO1 MUC16 NME1 NPTX2 NRN1 NUP58 P4HA2 PEG3 PER2 PGAM1 PGK1 PGM1 PHGDH PID1 PLAGL1 PLOD2 PNP PPIB PRDX4
PRSS2 PYCR1 RBP1 RDH11 RHOB S100A8 S100A9 SC5D SCD SERPING1 SPRR1B SQLE SRGN STC2 TCF4 TDG TFF1 TFF3 TMED2 TMEM47 TNS1 TPM1 TPM4 TSPAN13 TUBA4A
UCHL3 VDAC1 VSNL1 XBP1 YWHAH ZNF274
